Pravastatin (sodium)_SW1417
Homo sapiens, Harmonizome dataset Tahoe Therapeutics Tahoe 100M Perturbation Atlas

Pravastatin (sodium) perturbation in SW1417 cell line (Tahoe Therapeutics)

Set type: drug perturbation
Association: gene-drug perturbation associations by differential expression of gene following drug perturbation
Measurement: gene expression by RNA-seq

Increased expression (100):
HNRNPA2B1, PTMA, MGAT5, SEMA3B, KRT18, PGK1, RPL12, GPRC5A, CD46, STT3B, AKAP12, ERO1A, RPS3, CD47, ITGB1, RPL37A, KRT19, RPS21, UBA6, BZW1, PTPN12, UBE2E1, RNF149, AFDN, UBE2C,
PLAUR, RPL27A, RPS6, RPL18, OGA, HOXB6, RPL19, FRMD5, RPS17, EIF3A, ANKRD10, GPBP1, MLLT10, SREK1, CBX3, IRF2BP2, PSMA7, MSI2, MED13L, RPS8, THOC2, ESYT2, PPP1R15A, LRRFIP2, B2M,
PTPRJ, CASC3, RBM25, RYK, RPLP0, ZBTB7A, ARID4B, RREB1, SLC44A1, WAC, SLC2A1, FAM3C, USP3, PHC3, FAT1, BAIAP2L1, PTBP2, PPP1CB, VOPP1, KDELR1, HIF1A, MAT2A, NCKAP1, ITPRID2, ITCH,
TMSB4X, RPS2, PATL1, RAD23B, ZFR, LUC7L2, MKRN1, HSPA8, RPLP1, PIK3CB, RPL26, ANP32B, CTNND1, SEPTIN2, ZNF326, ONECUT3, CKAP5, PPIG, TMED2, SP3, LUC7L3, FN1, EFR3A, RPS27, COX6C

Decreased expression (100):
- UBC (ubiquitin C)
- TMSB10 (thymosin beta 10)
- GAPDH (glyceraldehyde-3-phosphate dehydrogenase)
- PABPC1 (poly(A) binding protein cytoplasmic 1)
- IFRD1 (interferon related developmental regulator 1)
- EEF2 (eukaryotic translation elongation factor 2)
- NCEH1 (neutral cholesterol ester hydrolase 1)
- RPS27A (ribosomal protein S27a)
- JUN (Jun proto-oncogene, AP-1 transcription factor subunit)
- KRT8 (keratin 8)
- POLR2A (RNA polymerase II subunit A)
- RAB7A (RAB7A, member RAS oncogene family)
- RALY (RALY heterogeneous nuclear ribonucleoprotein)
- LOC112694756 (uncharaterized LOC112694756)
- ARL6IP1 (ARL6 interacting reticulophagy regulator 1)
- EZR (ezrin)
- GNAS (GNAS complex locus)
- FTH1 (ferritin heavy chain 1)
- ACTG1 (actin gamma 1)
- NEBL (nebulette)
- ARIH1 (ariadne RBR E3 ubiquitin protein ligase 1)
- HSPA5 (heat shock protein family A (Hsp70) member 5)
- PCBP2 (poly(rC) binding protein 2)
- ANXA2 (annexin A2)
- CTNNA1 (catenin alpha 1)
- PDIA3 (protein disulfide isomerase family A member 3)
- ADNP (activity dependent neuroprotector homeobox)
- ANKHD1 (ankyrin repeat and KH domain containing 1)
- EGR1 (early growth response 1)
- HSP90AB1 (heat shock protein 90 alpha family class B member 1)
- CTNNB1 (catenin beta 1)
- HSPA9 (heat shock protein family A (Hsp70) member 9)
- ZBTB20 (zinc finger and BTB domain containing 20)
- FTL (ferritin light chain)
- ABTB2 (ankyrin repeat and BTB domain containing 2)
- LOC102724023 (glutamine amidotransferase class 1 domain containing 3B)
- SMURF2 (SMAD specific E3 ubiquitin protein ligase 2)
- PKM (pyruvate kinase M1/2)
- EPS8 (EGFR pathway substrate 8, signaling adaptor)
- FLNA (filamin A)
- CSNK1A1 (casein kinase 1 alpha 1)
- EMP1 (epithelial membrane protein 1)
- GOLGB1 (golgin B1)
- HUWE1 (HECT, UBA and WWE domain containing E3 ubiquitin protein ligase 1)
- BZW2 (basic leucine zipper and W2 domains 2)
- HSP90B1 (heat shock protein 90 beta family member 1)
- FUS (FUS DNA/RNA binding protein)
- PCSK5 (proprotein convertase subtilisin/kexin type 5)
- IARS1 (isoleucyl-tRNA synthetase 1)
- SPDYA (speedy/RINGO cell cycle regulator family member A)
- ZMYND8 (zinc finger MYND-type containing 8)
- MYO1E (myosin IE)
- ZNFX1 (zinc finger NFX1-type containing 1)
- ARHGAP26 (Rho GTPase activating protein 26)
- ACTN4 (actinin alpha 4)
- CEMIP2 (cell migration inducing hyaluronidase 2)
- CEMIP (cell migration inducing hyaluronidase 1)
- ROCK2 (Rho associated coiled-coil containing protein kinase 2)
- XRCC5 (X-ray repair cross complementing 5)
- NFAT5 (nuclear factor of activated T cells 5)
- ZSWIM6 (zinc finger SWIM-type containing 6)
- OXSR1 (oxidative stress responsive kinase 1)
- YAP1 (Yes1 associated transcriptional regulator)
- CALU (calumenin)
- PCLO (piccolo presynaptic cytomatrix protein)
- AHNAK (AHNAK nucleoprotein)
- GMDS (GDP-mannose 4,6-dehydratase)
- P4HB (prolyl 4-hydroxylase subunit beta)
- CDC42BPA (CDC42 binding protein kinase alpha)
- CADPS (calcium dependent secretion activator)
- MAML2 (mastermind like transcriptional coactivator 2)
- CDK13 (cyclin dependent kinase 13)
- RBM39 (RNA binding motif protein 39)
- POTEF (POTE ankyrin domain family member F)
- HSP90AA1 (heat shock protein 90 alpha family class A member 1)
- SYNE2 (spectrin repeat containing nuclear envelope protein 2)
- PDIA4 (protein disulfide isomerase family A member 4)
- NCOA3 (nuclear receptor coactivator 3)
- EIF4A2 (eukaryotic translation initiation factor 4A2)
- UBE2D1 (ubiquitin conjugating enzyme E2 D1)
- IFIT2 (interferon induced protein with tetratricopeptide repeats 2)
- VMP1 (vacuole membrane protein 1)
- TXNRD1 (thioredoxin reductase 1)
- USP34 (ubiquitin specific peptidase 34)
- APLP2 (amyloid beta precursor like protein 2)
- RNF213 (ring finger protein 213)
- CCND1 (cyclin D1)
- JMJD1C (jumonji domain containing 1C)
- HNRNPC (heterogeneous nuclear ribonucleoprotein C)
- RAB5A (RAB5A, member RAS oncogene family)
- TIMP2 (TIMP metallopeptidase inhibitor 2)
- SLC12A2 (solute carrier family 12 member 2)
- TXNIP (thioredoxin interacting protein)
- PLSCR1 (phospholipid scramblase 1)
- RHOA (ras homolog family member A)
- SFPQ (splicing factor proline and glutamine rich)
- FOSB (FosB proto-oncogene, AP-1 transcription factor subunit)
- GLG1 (golgi glycoprotein 1)
- AMOTL2 (angiomotin like 2)
- STAU1 (staufen double-stranded RNA binding protein 1)
